Organism: Mus musculus
Source: Enrichr library TF Perturbations Followed by Expression
Set type: genes differentially expressed after knockdown, knockout, mutation or overexpression of the named gene
Resource: http://www.ncbi.nlm.nih.gov/geo/

Up-regulated or higher (332):
Abcg1 Abracl Acaa2 Acly Aco2 Acsl5 Actg1 Actn1 Actr2 Actr3 Ahcyl1 Ahnak Akirin2 Akr1a1 Ank1 Anp32b Anxa1 Anxa11 Anxa5 Ap3b1 Apbb1ip Apobec1 App Arfgap2 Arl2bp
Arl6ip1 Arpc2 Arpc3 Atp5f1a Atp5mk Atp6v0c Atp6v1b2 Atp6v1d B2m Basp1 Becn1 Blnk Brox Btf3 C1qb C1qc C4a Cadm1 Calm2 Camp Capza1 Cavin2 Cbfb Ccnl2 Cd47
Cd53 Cd72 Cd74 Cd9 Cdt1 Cdv3 Chchd3 Chd4 Clca1 Clptm1l Cmip Cnot1 Cog6 Coro1a Cox17 Cox6a1 Cox7c Cpt1a Creld2 Csnk1a1 Ctbp1 Ctdsp2 Ctss Cul3 Cyb5a
Cyb5r4 Cyfip1 Cytip Dazap2 Ddx17 Ddx39b Dip2b Dnajc7 Dnajc8 Dstn Dync1h1 Dynll1 Eef1a1 Eid1 Eif1 Eif3m Elane Epn1 Evi2a Ewsr1 Ezh2 F11r Fam107b Fcf1 Flii
Fth1 G3bp1 Gas5 Gatm Gbp3 Glmp Gltp Gnai2 Gnas Gng5 Gorasp2 Gp1bb Gsk3a Gsto1 Gypa H2ax H2az2 H2bc4 H3f3b Hat1 Hck Hdgf Hdlbp Hif1a Hnrnpa2b1
Hnrnpd Hnrnpm Hp Hsp90ab1 Hsp90b1 Hspa5 Hspa9 Hspd1 Hspe1 Ifi30 Ifitm3 Igkc Iglc2 Il10rb Il1b Iqgap1 Irf8 Isoc1 Itgax Itgb1 Itgb2 Itm2b Itm2c Jak1 Jarid2
Jchain Jund Lamp1 Laptm4a Laptm5 Larp1 Lcn2 Lcp2 Lgmn Lilrb4a Lims1 Lmo4 Lst1 Ltf Ly86 Macf1 Manf Mapk6 Mark2 Matr3 Mbnl1 Mef2d Mgst1 Mia2 Mpeg1
Mpo Mrpl18 Msrb1 Mthfs Mtpn Mxd4 Myadm Myh9 Mylk Naa60 Nckap1 Ndfip1 Nek7 Nomo1 Npm1 Npy Nr2f6 Nudt3 Oga P2rx4 Pabpc1 Parp2 Pcbp2 Pcna Pdcd4
Pdia3 Pgk1 Pglyrp1 Pla2g12a Plac8 Plec Plk4 Pltp Pnp Polr2a Ppia Ppp1cc Ppp1r21 Prkar1a Prm1 Prpf8 Prtn3 Psma3 Psma6 Psmd1 Psme3 Psme3ip1 Ptk2b Ptma Ptpn1
Ptpn22 Pttg1ip Pum2 Qdpr Rab11b Rab18 Ran Ranbp1 Rasa3 Rassf5 Rbbp4 Rbbp7 Reep5 Rgs2 Rhoa Rmnd5a Rnasek Rnf10 Rnf11 Rpl23a Rpl37 Rpl37a Rpn2 Rps11 Rps15a
Rps6 Rsrp1 Rtn4 S100a11 S100a6 S100a8 S100a9 Sat1 Selenot Sem1 Serinc3 Serp1 Spic Set Sh3bgrl Skap2 Ski Slc25a39 Slc25a4 Slc3a2 Slc66a3 Slmap Smc4 Smoc2 Snrpg
Snu13 Snx3 Snx4 Snx9 Spata13 Sptbn1 Srp9 Srrt Srsf11 Srsf2 Srsf6 Stmn1 Sun2 Surf4 Svil Tab2 Tceal9 Tgfbi Timp3 Tle3 Tln1 Tmed10 Tmem230 Tmod3 Tmsb4x
Top1 Tpm4 Tpt1 Tra2b Trim27 Tuba1a Tubb3 Txndc16 Txnl4a Tyrobp U2af2 Uba5 Ubb Ube2r2 Uimc1 Uqcrb Uqcrc2 Vbp1 Vcam1 Wbp1l Wipf1 Xpo7 Ybx1 Ybx3 Ywhag
Ywhah Ywhaq Ywhaz Zfand5 Zfp36l1 Zfpm1 Zmiz2

Down-regulated or lower (178):
Urod, Pgls, Mrpl12, Rpl6, Bud31, Cxcl13, Rpl36a, Aass, Fxyd5, Cd79b, Vps28, Stbd1, Rpl27a, Alb, Rps19, Hmbs, Apoe, Rps2, Ctsc, Mrpl23, Psmb9, Rps5, Snrnp25, Cfp, Cd8b1,
Tmem160, Tspo, Mrpl51, Prss2, Use1, Dgka, Uqcr10, Rabac1, Ctrb1, Gdpd3, Rpl13, Eif4a2, Uqcr11, Alad, Psmb6, Idh3g, Rpl18, C3, Rpl7, Nfe2l2, Rarres2, Rpl8, Rps26, Rpl3, Cela1,
Mrpl24, Hmox1, Nhp2, Ndufa5, Rps3, Rps24, Ndufa11, Rpl28, Rhd, Eif3g, Rack1, Clu, Rps27a, Dscaml1, Sesn1, Lgals1, Slc4a1, Polr2g, Nedd8, Atp5if1, Arhgap45, Igk, Cox5b, Psme2, Bpgm,
Pomp, Eif3d, Ighg3, Rac2, Rplp0, Esd, Rps17, Psmc3, Mfge8, PRSS3P1, Rps28, Rps10, Atf4, Puf60, Rpl7a, Micos10, Cct7, Dnaaf10, Tmem234, Clic1, Rps7, Rpl10a, Psmd4, Nucleolin, Thy1,
Cel, Lyl1, Crip1, H2ac6, Npc2, Ctsz, Eno3, Uqcrh, Alas2, Rpl34, Nsa2, Snx5, Tomm7, Ndufs2, Ptprcap, Snrpd2, NR1I4, Rpl19, Rplp1, Shisa5, Ms4a1, Cox7a2l, Ndufb9, Ctsa, Aldoa,
Ighg1, Rpl36, Psmb10, Eef1d, Cd19, Emg1, Atox1, Rpl41, Park7, Psmb8, Rpl21, Lsm4, Hspa8, H3f3a, C12ORF57, Eif3c, Cct5, Igkj1, Marco, Cst3, Aurkaip1, Cox7a2, Clta, Hk1, Elob,
Ctsd, Nop53, Hint1, Ddit4, Rps23, Anapc5, Nop56, Mrps24, Cd5l, Ltb, Nme3, Cd79a, Chmp2a, Atp5po, Ergic3, Fkbp8, Arhgdia, Emp1, Eif3k, Coch, Gps1, Glrx3, Adck1, Cd8a, Ly6e,
Cela2a, Atp5f1e, Ly6d

Gene list: NFE2L1 KO MOUSE GSE867 CREEDSID GENE 893
Study: GSE867
